FGFR1 knockdown 96h MCF7
Homo sapiens, Enrichr library L1000 Kinase and GPCR Perturbations

Set type: genes differentially expressed after knockdown, knockout, mutation or overexpression of the named gene
Resource: https://clue.io/

Up-regulated or higher (300):
ABO, ACSBG1, ACVR2A, ADD1, ADRA1A, AFF4, AFG2B, AGBL3, AKAP4, AKAP5, ALOXE3, ALX3, AP1M2, AP2A2, AP3S2, AP4E1, APBA1, APBB1IP, ARL15, ARSD, ATN1, ATP5F1B, ATXN3, BET1L, BMPR2,
BNC1, BRAP, BRDT, BTBD7, BTF3P11, BTG4, BUD31, C14ORF56, CA6, CAMK1D, CAPN11, CARD14, CARF, CASS4, CATSPERG, CCDC93, CCIN, CCL27, CDKL1, CDKL2, CDKL5, CFTR, CHPF2, CHRNB3, CHRNB4,
CIRSR, CLK3, CMA1, CMKLR2, COL19A1, COL6A1, CRISP2, CYSLTR1, DAGLA, DCC, DDO, DENND6B, DISC1, DKFZP434C153, DLGAP4, DMRT1, DNAJC28, DNASE2B, DRD2, DRD3, EEA1, EEF1B2, EEF1G, EFL1, EIF1B,
EIF3E, EIF3G, EPB41L5, ERMAP, FAM193A, FAM204A, FAM53C, FAU, FBXW10B, FEM1B, FFAR3, FGF18, FNDC8, FOXD3, FRMD4B, GABRG3, GABRQ, GADD45GIP1, GLI2, GNRHR, GPATCH2L, GPR176, GPR4, GRIN2C, GRK4,
GSG1, GSTZ1, H2AC15, H2AC18, H2AP, H2BC15, H3C1, H4C4, HCG9, HECTD3, HEXA-AS1, HIC1, HLA-DRB6, HNRNPA3P1, HOXB8, HPS1, HTR1A, IDUA, IFNA7, IFT140, IL23A, IL37, INSL6, ITGB1, KCNH6,
KDM4A, KLF17P1, KMT2D, KRT35, KRTAP4-7, LAMB4, LINC00588, LINC00837, LINC03124, LOC100127886, LOC100507164, LPCAT3, LTBR, LZTS1, MAP1LC3B, MAPK8IP3, MAST4, MAU2, MGAT3, MIP, MKLN1, MMP20, MSH4, MTM1, MTMR10,
MTNR1B, MXD4, MYO7B, NDUFAF5, NFATC1, NFATC4, NFE2L2, NOP14, NPC1L1, NPHP1, NPPC, NPVF, NR2E3, NR5A1, NSUN7, OR12D3, OR7A10, OXCT2, PCBP1, PCDH11X, PCDHGC3, PDCD2, PDE12, PDE6B, PDE6C,
PDHA2, PDPK1, PFDN6, PIK3R4, PIP5K1C, PKD2L2, PLA2R1, PLCB1, PLEKHH3, PNPLA4, POU6F2, PPP4R4, PREX2, PRICKLE3, PRKAA2, PSMB1, PSPN, PURG, QPCTL, QSER1, RAB11A, RAB1A, RAB33B, RARS2, RBCK1,
RBM34, REL, RELA, RERE, RFPL3S, RGS14, RIPOR1, RNF185, RNF32, RPL12, RPL3, RPL7, RPS15A, RPS27A, SBNO1, SCAND2P, SCARB1, SCN10A, SCN7A, SCRN3, SH2D3C, SH3BP2, SLC19A4P, SLC24A1, SLC6A20,
SLC9A1, SLC9A3, SLC9A7, SLIT3, SMG6, SMR3A, SNX1, SNX16, SNX3, SOCS7, SOX30, SOX5, SP3P, SPATA1, SPTBN5, SRC, SRD5A3, SRP14, SRY, SSTR4, SSUH2, STAM2, STK3, STRN4, TAF1C,
TAOK3, TAS2R7, TBC1D29P, TBX4, TBX5, TEF, TEP1, TEX12, TIGD6, TMEM242, TMEM74B, TNNI3K, TNP2, TPT1, TRAF3, TRIM3, TRIO, TRMT1, TRMT44, TRPC3, TSBP1, UBQLN3, UPF1, USP27X, USP29,
USP53, UTY, VPS53, VWA8, WDR33, WIZ, WNT16, WNT6, YIPF4, ZBTB10, ZCWPW1, ZFY, ZNF10, ZNF137P, ZNF214, ZNF254, ZNF276, ZNF355P, ZNF440, ZNF550, ZNF674, ZNF80, ZNF81, ZNHIT6, ZXDB

Down-regulated or lower (300):
CELA2B, DTNB, STXBP6, RAD51B, TRMU, DNAH9, TMX1, PRIM2, VIPR2, OR7E19P, TMPRSS5, RPS25, ACTR5, TFDP3, NPHP4, CAV3, WDHD1, CRX, YWHAH-AS1, ZKSCAN3, C1QL1, BRME1, TRIM17, TM9SF1, GPR52,
BTD, CCDC57, CCDC144A, AVPR1B, HAUS5, COX11, ST7L, SERPINA4, OR1A1, BUB3, SRSF7, XRCC6, CACNA1I, MAK, NR6A1, PCLAF, QTGAL, IPO9, SHMT1, CHML, GPR12, C10orf95, PMCH, CXCR6, DPY19L1,
SLC6A2, TUBA1B, ANKRD26, DDR1-DT, OCM2, IL18RAP, SLC30A5, PVR, RPL29, TBCD, MKS1, CMKLR1, MIIP, SAP30BP, KRTAP5-8, S100A13, CHM, STRADA, THAP11, CDC25A, ZNF639, PSMD11, H2AZ1, ZNF324B, IL17A,
FAM66D, OPRM1, IFT27, GRM8, MMUT, OR12D2, ID2B, MBNL1, DNAJC9, FARS2, WEE1, CENPF, ELOA2, EDA, NCAPH2, ZP2, RPS16, CFAP46, RPN1, KYAT1, CDC5L, PSG3, CEP41, CEBPE, PDK2,
TTLL5, KIF4A, BRD7P3, HOXB5, CFAP410, LPAL2, MCF2, MNX1, FTL, SMO, VDAC3, SARS2, PPP5C, CHRNA2, BABAM1, SPAM1, ASS1, BTN2A3P, UROD, MAPK9, CETN1, NCKIPSD, RPL8, RPL18, TSPAN9,
B4GALT3, ETV3, RECQL5, ZIC4, RPL35A, FGF23, SYP, POLR2C, VPS45, DLEC1, TOP2A, ZNF286A, MYOD1, ZFR2, CENPM, LYZL6, CEP97, TRBC2, MADCAM1, ORC6, CPNE6, RPS3A, CTRC, KPNA1, TEDC2,
SYNE1, TUBA3D, DRC3, KRT38, SLC7A1, NDST2, PLK4, PTGDR2, LOC100130331, DND1, IFNA16, RAD51, MAGEB4, CELA3B, LOC145678, RASGRF1, COG2, ZNF446, NUDT7, EPHA1, WRNIP1, CNGB3, SEC14L4, ACTG1, SMG8,
GFM1, NOS1, HYDIN, KIF25, BTNL2, PDE6H, RACGAP1, WDR76, KNL1, TNR, TMEM94, CD24, E2F2, CACNB1, TIMELESS, TEX2, HTR1E, METTL4, SUZ12, PSMC5, NOX3, S100A5, DCLK2, E2F1, SMC2,
CROCCP3, CFAP74, MKRN3, NELL1, PALB2, PCDHA2, HTATSF1, CHMP4A, CCNB2, DNAH6, KPNA2, RAB40AL, FANCC, TCP10L, MT1HL1, REG1CP, ELP1, UBE4A, GALK2, CCHCR1, SAMD14, FASLG, FEN1, RSU1, TARBP2,
SETDB1, UTP18, DSCC1, PLAA, DUSP26, INCENP, ZNF384, CELA3A, KIF20B, ATAD5, DAB1, ASIC2, MCRS1, RNF170, LRP2BP, TOP3A, MXD3, TTC38, F2RL3, ACTB, RREB1, ZNF221, THAP3, MYT1, CPA4,
CD5, WRAP53, CRYBB1, LOC100507009, RPS2P45, NPAP1, C1orf159, TAS2R4, LINC01558, LMAN2, HS3ST3B1, TUBA1C, RNGTT, ZNF688, RGS6, HTR6, FOXE3, ADCY10, SLC1A7, BUB1, MEPE, MBTPS2, DOLPP1, MTNR1A, SLC14A2,
PRY, KRT18, SSX3, OR7C2, GNAT3, DBF4B, KCNAB3, ZNF41, ETV2, ASIC1, MAST2, LMAN1L, ASNSD1, RPS28, TRD, SLC39A9, MC2R, ASIP, IL5RA, RUNX2, GNB3, KDM8, POU6F1, PLCH1, DONSON
